# Fluvoxamine_SNU-423

Organism: Homo sapiens
Source: Harmonizome dataset Tahoe Therapeutics Tahoe 100M Perturbation Atlas
Set type: drug perturbation
Association: gene-drug perturbation associations by differential expression of gene following drug perturbation
Measurement: gene expression by RNA-seq

Fluvoxamine perturbation in SNU-423 cell line (Tahoe Therapeutics)

Increased expression (100):
- MYH9 (myosin heavy chain 9)
- IGFN1 (immunoglobulin like and fibronectin type III domain containing 1)
- SMAD3 (SMAD family member 3)
- PDE10A (phosphodiesterase 10A)
- TRIO (trio Rho guanine nucleotide exchange factor)
- NAMPT (nicotinamide phosphoribosyltransferase)
- COL6A3 (collagen type VI alpha 3 chain)
- NAV2 (neuron navigator 2)
- ZMIZ1 (zinc finger MIZ-type containing 1)
- ABCA1 (ATP binding cassette subfamily A member 1)
- SOD2 (superoxide dismutase 2)
- NDRG1 (N-myc downstream regulated 1)
- FNDC3B (fibronectin type III domain containing 3B)
- FRMD4A (FERM domain containing 4A)
- FLNA (filamin A)
- KCNMA1 (potassium calcium-activated channel subfamily M alpha 1)
- AFDN (afadin, adherens junction formation factor)
- ARRDC3 (arrestin domain containing 3)
- GBE1 (1,4-alpha-glucan branching enzyme 1)
- FN1 (fibronectin 1)
- VEGFA (vascular endothelial growth factor A)
- KIF4A (kinesin family member 4A)
- ITPR3 (inositol 1,4,5-trisphosphate receptor type 3)
- MLPH (melanophilin)
- CEP250 (centrosomal protein 250)
- MKI67 (marker of proliferation Ki-67)
- YEATS2 (YEATS domain containing 2)
- TNIP1 (TNFAIP3 interacting protein 1)
- FLNB (filamin B)
- SHB (SH2 domain containing adaptor protein B)
- HIF1A (hypoxia inducible factor 1 subunit alpha)
- PPARD (peroxisome proliferator activated receptor delta)
- PHLDB2 (pleckstrin homology like domain family B member 2)
- ATXN1 (ataxin 1)
- ANLN (anillin, actin binding protein)
- MYOF (myoferlin)
- RPL3 (ribosomal protein L3)
- THBS2 (thrombospondin 2)
- KIRREL1 (kirre like nephrin family adhesion molecule 1)
- AFAP1 (actin filament associated protein 1)
- KLF7 (KLF transcription factor 7)
- FAM219A (family with sequence similarity 219 member A)
- BRWD3 (bromodomain and WD repeat domain containing 3)
- NONO (non-POU domain containing octamer binding)
- ABTB3 (ankyrin repeat and BTB domain containing 3)
- MICAL2 (microtubule associated monooxygenase, calponin and LIM domain containing 2)
- ACTN1 (actinin alpha 1)
- PFKP (phosphofructokinase, platelet)
- TNS3 (tensin 3)
- ANKRD36 (ankyrin repeat domain 36)
- ETS1 (ETS proto-oncogene 1, transcription factor)
- SPTBN1 (spectrin beta, non-erythrocytic 1)
- AMPD3 (adenosine monophosphate deaminase 3)
- GRIN2A (glutamate ionotropic receptor NMDA type subunit 2A)
- BACE2 (beta-secretase 2)
- KDM3A (lysine demethylase 3A)
- ELL2 (elongation factor for RNA polymerase II 2)
- FNIP1 (folliculin interacting protein 1)
- AGAP1 (ArfGAP with GTPase domain, ankyrin repeat and PH domain 1)
- NUMA1 (nuclear mitotic apparatus protein 1)
- PLOD2 (procollagen-lysine,2-oxoglutarate 5-dioxygenase 2)
- COL5A1 (collagen type V alpha 1 chain)
- ZFC3H1 (zinc finger C3H1-type containing)
- IQGAP3 (IQ motif containing GTPase activating protein 3)
- FAM20C (FAM20C golgi associated secretory pathway kinase)
- CEP95 (centrosomal protein 95)
- DST (dystonin)
- RASA3 (RAS p21 protein activator 3)
- DENND5A (DENN domain containing 5A)
- PPFIA4 (PPFI scaffold protein A4)
- MSN (moesin)
- PLEC (plectin)
- CDK19 (cyclin dependent kinase 19)
- ARFGEF3 (ARFGEF family member 3)
- NEK6 (NIMA related kinase 6)
- SLC35F5 (solute carrier family 35 member F5)
- SPSB1 (splA/ryanodine receptor domain and SOCS box containing 1)
- FRMPD4 (FERM and PDZ domain containing 4)
- SDK1 (sidekick cell adhesion molecule 1)
- HUWE1 (HECT, UBA and WWE domain containing E3 ubiquitin protein ligase 1)
- AP3B1 (adaptor related protein complex 3 subunit beta 1)
- SMYD3 (SET and MYND domain containing 3)
- IL1RAP (interleukin 1 receptor accessory protein)
- P4HA2 (prolyl 4-hydroxylase subunit alpha 2)
- EGFR (epidermal growth factor receptor)
- SAFB2 (scaffold attachment factor B2)
- NGLY1 (N-glycanase 1)
- MACF1 (microtubule actin crosslinking factor 1)
- ASPM (assembly factor for spindle microtubules)
- EEF2 (eukaryotic translation elongation factor 2)
- CLMN (calmin)
- FAM120B (family with sequence similarity 120 member B)
- DAB2 (DAB adaptor protein 2)
- IGFBP3 (insulin like growth factor binding protein 3)
- NSD2 (nuclear receptor binding SET domain protein 2)
- GALNT2 (polypeptide N-acetylgalactosaminyltransferase 2)
- GAS2L3 (growth arrest specific 2 like 3)
- ZHX2 (zinc fingers and homeoboxes 2)
- DDX3X (DEAD-box helicase 3 X-linked)
- OGT (O-linked N-acetylglucosamine (GlcNAc) transferase)

Decreased expression (100):
- GAPDH (glyceraldehyde-3-phosphate dehydrogenase)
- VIM (vimentin)
- FTL (ferritin light chain)
- HLA-B (major histocompatibility complex, class I, B)
- RPS6 (ribosomal protein S6)
- SPARC (secreted protein acidic and cysteine rich)
- MARCKS (myristoylated alanine rich protein kinase C substrate)
- TMSB10 (thymosin beta 10)
- MT2A (metallothionein 2A)
- IER3 (immediate early response 3)
- TPT1 (tumor protein, translationally-controlled 1)
- FTH1 (ferritin heavy chain 1)
- B2M (beta-2-microglobulin)
- HSP90B1 (heat shock protein 90 beta family member 1)
- RPL23 (ribosomal protein L23)
- RPS12 (ribosomal protein S12)
- PTMA (prothymosin alpha)
- RPS8 (ribosomal protein S8)
- HSP90AB1 (heat shock protein 90 alpha family class B member 1)
- RPS24 (ribosomal protein S24)
- RPL35A (ribosomal protein L35a)
- VCL (vinculin)
- RPS23 (ribosomal protein S23)
- RPLP2 (ribosomal protein lateral stalk subunit P2)
- PABPC1 (poly(A) binding protein cytoplasmic 1)
- RPLP1 (ribosomal protein lateral stalk subunit P1)
- RPLP0 (ribosomal protein lateral stalk subunit P0)
- NAP1L1 (nucleosome assembly protein 1 like 1)
- RPL12 (ribosomal protein L12)
- RPL37A (ribosomal protein L37a)
- CD44 (CD44 molecule (IN blood group))
- IFIT2 (interferon induced protein with tetratricopeptide repeats 2)
- IFIT3 (interferon induced protein with tetratricopeptide repeats 3)
- HSP90AA1 (heat shock protein 90 alpha family class A member 1)
- RPS3 (ribosomal protein S3)
- IFITM3 (interferon induced transmembrane protein 3)
- HLA-A (major histocompatibility complex, class I, A)
- EIF1 (eukaryotic translation initiation factor 1)
- RPL9 (ribosomal protein L9)
- ASPH (aspartate beta-hydroxylase)
- RPL26 (ribosomal protein L26)
- RPS14 (ribosomal protein S14)
- RPL19 (ribosomal protein L19)
- ENO1 (enolase 1)
- RPS13 (ribosomal protein S13)
- RPS19 (ribosomal protein S19)
- ANXA2 (annexin A2)
- EGR1 (early growth response 1)
- ACTG1 (actin gamma 1)
- SQSTM1 (sequestosome 1)
- PNRC1 (proline rich nuclear receptor coactivator 1)
- RPL7A (ribosomal protein L7a)
- NUCKS1 (nuclear casein kinase and cyclin dependent kinase substrate 1)
- RPL36 (ribosomal protein L36)
- S100A9 (S100 calcium binding protein A9)
- ERO1A (endoplasmic reticulum oxidoreductase 1 alpha)
- CTSD (cathepsin D)
- PDIA3 (protein disulfide isomerase family A member 3)
- RPL36A (ribosomal protein L36a)
- BICC1 (BicC family RNA binding protein 1)
- RPS25 (ribosomal protein S25)
- UBC (ubiquitin C)
- HMGA1 (high mobility group AT-hook 1)
- RPL5 (ribosomal protein L5)
- RPL31 (ribosomal protein L31)
- LDHA (lactate dehydrogenase A)
- RPL11 (ribosomal protein L11)
- RPL27A (ribosomal protein L27a)
- RPS21 (ribosomal protein S21)
- RPS27A (ribosomal protein S27a)
- RACK1 (receptor for activated C kinase 1)
- ADM (adrenomedullin)
- KTN1 (kinectin 1)
- RPS10 (ribosomal protein S10)
- RPL8 (ribosomal protein L8)
- PHLDA1 (pleckstrin homology like domain family A member 1)
- MORF4L2 (mortality factor 4 like 2)
- CANX (calnexin)
- RPL35 (ribosomal protein L35)
- PLIN2 (perilipin 2)
- HILPDA (hypoxia inducible lipid droplet associated)
- QKI (QKI, KH domain containing RNA binding)
- HLA-E (major histocompatibility complex, class I, E)
- HDAC9 (histone deacetylase 9)
- ZFP36L1 (ZFP36 like 1 zinc finger CCCH-type)
- RAB7A (RAB7A, member RAS oncogene family)
- PSMA7 (proteasome 20S subunit alpha 7)
- POTEF (POTE ankyrin domain family member F)
- RPL34 (ribosomal protein L34)
- RPS4X (ribosomal protein S4 X-linked)
- IMMP2L (inner mitochondrial membrane peptidase subunit 2)
- PFN1 (profilin 1)
- RPL32 (ribosomal protein L32)
- CALR (calreticulin)
- EIF4A1 (eukaryotic translation initiation factor 4A1)
- RPL37 (ribosomal protein L37)
- RPS11 (ribosomal protein S11)
- EDIL3 (EGF like and discoidin domains 3)
- RPL15 (ribosomal protein L15)
- HMGA2 (high mobility group AT-hook 2)
